Organism: Homo sapiens
Source: Harmonizome dataset CMAP Signatures of Differentially Expressed Genes for Small Molecules
Set type: small molecule perturbation
Association: gene-small molecule associations by differential expression of gene following small molecule perturbation
Measurement: gene expression by microarray

Increased expression (96):
GRIN2C, IRF4, KLK15, MX2, CRLF2, CLCN4, EPS8L3, PON3, PBX2, RAB33A, ELOVL5, RGL1, CRYBG2, APC2, PPP1R12B, RORC, BRME1, PHLDB1, HFE, GPR68, HLA-DOA, CRTC1, ZNF280A, RIF1, MYF5,
NRP1, CRYGD, RPS4Y1, GJB3, RASSF2, NDRG2, RARRES2, TAPBP, ATP10A, MTCP1, ZNF639, LILRA6, CHRNA3, PCDH1, ALDOB, ASAP3, FLJ11710, CAMKV, MYH14, HHAT, MOB3B, TCF20, PML, SGCD, ULBP1,
PRSS50, FOXL1, GPR137, CHST5, HOXA11, PKNOX2, ZNF440, NRSN2, DMD, ETV7, GABRB2, TFEB, HOXB3, PDZRN4, PLA2G2A, RPS6KA6, CUBN, H2BC15, RNF17, GOLGA8A, SPN, DCTN1, ANGPTL2, RFPL3, CYLD,
AGTR1, SHFL, C1QL1, BST2, BRF1, ITGB8, SERPINB13, CALCA, APOBEC3C, SLURP1, PRPH2, PSG6, TSNAXIP1, MS4A1, GSK3A, TNFAIP2, IFT27, HOXD1, HS3ST2, SNED1, SPON1

Decreased expression (98):
MUL1, GBP2, MED15, OPA3, FAM110B, ZNF286A, HS3ST3A1, SCAI, H4C5, S100A2, PODXL2, MVD, TRAIP, SPTLC3, CLBA1, TMA16, ZNF586, GABRA2, BBC3, LAMB2, PPP1R3C, STIM1, BBS7, REM1, PITX2,
ZNF329, MPP3, GEMIN8, SETD1A, SCD5, ZNF10, RPAP1, INO80D, MRM1, ZNF134, NME5, CES3, ZNF862, CDK3, FFAR2, PAIP2B, NECTIN3, LAMP3, AFAP1, RCBTB2, S100A9, LINC00597, DSPP, CLEC4E, CRIP1,
RNF123, IPO8, ZNF804A, SLC68A1, MRPL52, OVOL1, NALF1, INPP1, UNC119, TRPC5, ZNF484, IFT140, SPIDR, GASK1B, LYPD1, H4C6, SLC34A2, RFXAP, ZNF701, PPP6R1, LZTS3, SLC2A6, GRPR, OTUD3, MRPS18C,
BAG4, C8ORF60, ZNF750, KDM7A, SLIT2, SLC38A12, GALNT12, METTL25B, BTF3P11, TBC1D19, RHOBTB2, PGGT1B, MEFV, ZNF324, ZNF350, THRAP3, HYI, ZNF304, NOL12, PLA2G10, TBC1D17, MTMR6, FBXW7

Gene set: dipyridamole-5617
